# BRD-A43882281_-666_A375_6.0_h_10.0_um

Organism: Homo sapiens
Source: Harmonizome dataset LINCS L1000 CMAP Signatures of Differentially Expressed Genes for Small Molecules
Set type: small molecule perturbation
Association: gene-small molecule associations by differential expression of gene following small molecule perturbation
Measurement: gene expression by L1000 assay

Increased expression (58):
- 1060P11.3
- ABLIM1 (actin binding LIM protein 1)
- ADA2 (adenosine deaminase 2)
- ATP7A (ATPase copper transporting alpha)
- BGN (biglycan)
- BST2 (bone marrow stromal cell antigen 2)
- CA2 (carbonic anhydrase 2)
- CAV1 (caveolin 1)
- CCDC86 (coiled-coil domain containing 86)
- CD40 (CD40 molecule)
- CD52 (CD52 molecule)
- CD9 (CD9 molecule)
- CEACAM1 (CEA cell adhesion molecule 1)
- CHI3L1 (chitinase 3 like 1)
- CLIC5 (CLIC family member 5)
- CPB1 (carboxypeptidase B1)
- CRABP2 (cellular retinoic acid binding protein 2)
- CYTIP (cytohesin 1 interacting protein)
- DENND1B (DENN domain containing 1B)
- DKK3 (dickkopf Wnt signaling pathway inhibitor 3)
- DPYSL3 (dihydropyrimidinase like 3)
- FBXL7 (F-box and leucine rich repeat protein 7)
- FOXO1 (forkhead box O1)
- FTH1 (ferritin heavy chain 1)
- GASK1B (golgi associated kinase 1B)
- GBP1 (guanylate binding protein 1)
- GBP2 (guanylate binding protein 2)
- HK2 (hexokinase 2)
- HOPX (HOP homeobox)
- IFNAR1 (interferon alpha and beta receptor subunit 1)
- LEF1 (lymphoid enhancer binding factor 1)
- LPL (lipoprotein lipase)
- MARCKS (myristoylated alanine rich protein kinase C substrate)
- MME (membrane metalloendopeptidase)
- NELL2 (neural EGFL like 2)
- PBX3 (PBX homeobox 3)
- PLAAT4 (phospholipase A and acyltransferase 4)
- PLIN2 (perilipin 2)
- POU2AF1 (POU class 2 homeobox associating factor 1)
- RCBTB2 (RCC1 and BTB domain containing protein 2)
- RFTN1 (raftlin, lipid raft linker 1)
- RPS6KA2 (ribosomal protein S6 kinase A2)
- RSU1 (Ras suppressor protein 1)
- SCGB1D2 (secretoglobin family 1D member 2)
- SLC5A3 (solute carrier family 5 member 3)
- SLC7A7 (solute carrier family 7 member 7)
- SNX7 (sorting nexin 7)
- SORL1 (sortilin related receptor 1)
- SULF1 (sulfatase 1)
- TFAP2A (transcription factor AP-2 alpha)
- TMSB15A (thymosin beta 15A)
- TPD52 (tumor protein D52)
- TPD52L1 (TPD52 like 1)
- VEGFA (vascular endothelial growth factor A)
- XIST (X inactive specific transcript)
- YWHAE (tyrosine 3-monooxygenase/tryptophan 5-monooxygenase activation protein epsilon)
- ZNF586 (zinc finger protein 586)
- ZNF91 (zinc finger protein 91)

Decreased expression (30):
ADAMTS1 AKAP7 AKR7A2 CHMP4A CHPT1 COG7 COPS7A CST3 CXCL12 CXCL14 FADS1 FXYD2 HMGCS1 HOXC6 ITIH5 KLF4 KRAS MLF1 NUP85 PLAGL1 PLEKHA5 SERPINF1 SLC27A2 SRPX TCN1
TFPI2 TGFBI TUBA1A TXLNA WSB2
